# CPC002 HA1E 24H-BRD-K80348542-10.0

Organism: Homo sapiens
Source: Enrichr library LINCS L1000 Chem Pert
Set type: genes differentially expressed after treatment with a drug or compound
Resource: https://clue.io/

Up-regulated or higher (154):
ARL6IP4, TRIB3, GAR1, CIAO3, NR1H2, GJA9, CMC2, DHX15, APOE, GRAP, KRT5, ANXA11, PCK2, CAV1, CRYGC, CA14, NPC1, KCNK5, NPRL3, CENPF, BAX, FUT6, ATP2B2, VAPB, ITGBL1,
RPS6KA1, AK2, FXYD3, C1orf54, FZD8, AMDHD2, CUX2, ACKR4, ACOX1, TBC1D31, ZNF816, AOX1, SLC35A1, CDK13, GINS2, HDAC2, HAB1, FRAT1, KCNK1, TMEM50A, FRAT2, B4GALNT1, ATP2B1, QKI, IGHA1,
CD33, UBE2C, SYK, CPB2, DDAH2, GINS3, NFIB, TRAM2, ANKRD17, KCND3, ALDH1L1, PPFIBP2, PAFAH1B1, PAF1, CHORDC1, HDAC6, HS2ST1, DCTN5, KLHL35, ZNF821, KAT8, BTBD1, AURKA, GALNT3, GGTLC1,
ARL4A, GABRA4, DSN1, EIF4EBP1, DNASE1L2, GGT1, CDC6, FGF6, PSG1, OPCML, CYP4A11, FOLH1, FRY, CDADC1, GLRA3, ITPR2, ATAD3A, CCDC177, DDIT4, GABRG2, MICOS10P1, GABRB2, RAB3GAP2, ART3, EGF,
STXBP1, P4HTM, CD4, GIN1, HSF1, GSTA1, APOC1, CEP104, HFE, PCBD1, CD58, TCF3, CSTF2T, ANKHD1, HDGFL3, CASP6, CRYGB, UTP14A, NPM1, ABCA5, ABCA6, PWP1, ZNF814, TIMP2, APLNR,
ACSM1, ARG2, ARAP3, UBE2A, EI24, NR4A1, ARPC2, ANK2, CCND2, DYRK2, DNALI1, FAM163A, DDB2, DNAAF2, GART, GPX7, GP9, TAF7, AAK1, RASA1, ZNF813, AP2S1, GUF1, CCL25, DCTD,
ITGB5, GALNS, CA4, NR0B1

Down-regulated or lower (214):
AAGAB, ACAA1, ACKR1, ADAM18, ADCY2, ADO, AIMP2, AJAP1, AKAP13, ALAS1, ALDH8A1, ALPL, AMOT, ANGEL2, ANPEP, ANXA11, AOPEP, AP3D1, APC2, APOL5, APPBP2, ARHGAP32, ARHGAP33, ASF1A, BARX2,
BBX, BCLAF1, BIRC2, BLNK, BLOC1S1, BRD3OS, BRINP3, BUB1, C1orf159, C1orf56, C5, CACNB1, CACYBP, CALR, CAPRIN1, CARMIL1, CBFA2T2, CCDC92, CCZ1, CDH4, CDK19, CENPC, CEP135, CFAP410, CFHR4,
CHD2, CHEK1, CHRDL1, CHRM5, CHST5, CIZ1, CLEC7A, CLTA, CLTCL1, COCH, COL11A1, COL16A1, COL19A1, COL6A1, COL8A1, CORO2B, CORT, COTL1, COX5A, COX7C, CPA2, CPD, CRB1, CRYBB1, CTAGE11P,
CTDP1, CTDSP1, CTR9, CYB5B, CYP1A1, CYP2W1, DBR1, DCK, DCUN1D4, DEXI, DFFB, DHDDS, DHRS2, DHX9, DIAPH2-AS1, DICER1, DIO3, DLGAP4, DNAJB1, DNMT3L, DNPH1, DOCK6, DPYD, DRAM1, DRP2,
DSP, DUSP26, DYRK1A, DYRK1B, EDA, EDN2, EFNB1, EIF3M, EIF5A, EMC8, EML3, EPAS1, EPHB6, EPS8L1, EPS8L2, ERAL1, ERBIN, EZR, FAM135A, FAM222B, FAM50A, FASN, FASTKD1, FDFT1, FLJ42627,
FRMPD4, GABRR2, GDI2, GID8, GJD2, GNB5, GPR18, GRID2, GRN, GSDME, GSTM1, GTF2A2, GTF2H3, GYPA, H2BC8, H4C4, HADHA, HBB, HEPH, HESX1, HFE, HHEX, HSPH1, HTRA1, IDH3B,
IDH3G, IGFBP1, IL17RC, KNG1, KPLCE, LAMB4, LINC01565, MACF1, MAN2B1, MAPKAPK2, MELK, MNAT1, MTF2, MYO10, NAXD, NKAPD1, NOSIP, NOTCH1, NPR2, NUP133, P2RY2, PDLIM1, PHKG2, POP4, PRR16,
PRR5, PSMC6, PTPRC, PXN, RADX, RBM15B, RENBP, RFX5, RITA1, RNPS1, RRP8, SBSPON, SGCB, SLC35F2, SLC35F6, SLC5A6, SNHG20, SPDL1, SPP1, SSBP2, STIMATE, STK10, SUB1, SUGCT, TCAF1,
THAP11, TOP2A, TOR4A, TP53BP1, TRIM2, VCAN, YJU2, ZDHHC6, ZNF148, ZNF586, ZNF783, ZNF79, ZNHIT2, ZNHIT6
